LJP007 HCC515 24H-DCC-2036-0.37
Homo sapiens, Enrichr library LINCS L1000 Chem Pert

Set type: genes differentially expressed after treatment with a drug or compound
Resource: https://clue.io/

Up-regulated or higher (73):
- G0S2 (G0/G1 switch 2)
- CXCL8 (C-X-C motif chemokine ligand 8)
- RBMS1 (RNA binding motif single stranded interacting protein 1)
- WWTR1 (WW domain containing transcription regulator 1)
- S100A2 (S100 calcium binding protein A2)
- CEACAM6 (CEA cell adhesion molecule 6)
- TGM2 (transglutaminase 2)
- CHIC2 (cysteine rich hydrophobic domain 2)
- PCGF2 (polycomb group ring finger 2)
- PMEPA1 (prostate transmembrane protein, androgen induced 1)
- CXCL1 (C-X-C motif chemokine ligand 1)
- IRS1 (insulin receptor substrate 1)
- FOSL1 (FOS like 1, AP-1 transcription factor subunit)
- MET (MET proto-oncogene, receptor tyrosine kinase)
- ARHGEF2 (Rho/Rac guanine nucleotide exchange factor 2)
- CCL2 (C-C motif chemokine ligand 2)
- NAMPT (nicotinamide phosphoribosyltransferase)
- SLCO4A1 (solute carrier organic anion transporter family member 4A1)
- CSF2RB (colony stimulating factor 2 receptor subunit beta)
- CHST2 (carbohydrate sulfotransferase 2)
- LAMC2 (laminin subunit gamma 2)
- TM4SF1 (transmembrane 4 L six family member 1)
- ARID5B (AT-rich interaction domain 5B)
- MT1M (metallothionein 1M)
- HBB (hemoglobin subunit beta)
- CAP2 (cyclase associated actin cytoskeleton regulatory protein 2)
- TCN1 (transcobalamin 1)
- SVIL (supervillin)
- MMP12 (matrix metallopeptidase 12)
- HOXB2 (homeobox B2)
- DUSP6 (dual specificity phosphatase 6)
- MGLL (monoglyceride lipase)
- COL4A5 (collagen type IV alpha 5 chain)
- ANXA3 (annexin A3)
- FLRT2 (fibronectin leucine rich transmembrane protein 2)
- SAMD4A (sterile alpha motif domain containing 4A)
- CD74 (CD74 molecule)
- PLAT (plasminogen activator, tissue type)
- SPRY2 (sprouty RTK signaling antagonist 2)
- PHLDA1 (pleckstrin homology like domain family A member 1)
- KCND3 (potassium voltage-gated channel subfamily D member 3)
- CCND2 (cyclin D2)
- MAFF (MAF bZIP transcription factor F)
- RGS2 (regulator of G protein signaling 2)
- ALDH1A3 (aldehyde dehydrogenase 1 family member A3)
- KCTD12 (potassium channel tetramerization domain containing 12)
- EPHA2 (EPH receptor A2)
- SRPX (sushi repeat containing protein X-linked)
- HMGA2 (high mobility group AT-hook 2)
- GLRX (glutaredoxin)
- LAMB3 (laminin subunit beta 3)
- IFNAR1 (interferon alpha and beta receptor subunit 1)
- EPHB2 (EPH receptor B2)
- STOM (stomatin)
- JUN (Jun proto-oncogene, AP-1 transcription factor subunit)
- FUT8 (fucosyltransferase 8)
- TRAF5 (TNF receptor associated factor 5)
- EGFR (epidermal growth factor receptor)
- ISOC1 (isochorismatase domain containing 1)
- AMIGO2 (adhesion molecule with Ig like domain 2)
- DUSP5 (dual specificity phosphatase 5)
- DUSP10 (dual specificity phosphatase 10)
- IL6 (interleukin 6)
- TNC (tenascin C)
- MMP7 (matrix metallopeptidase 7)
- SOX9 (SRY-box transcription factor 9)
- STX1A (syntaxin 1A)
- POLE2 (DNA polymerase epsilon 2, accessory subunit)
- DHRS7 (dehydrogenase/reductase 7)
- IL6ST (interleukin 6 cytokine family signal transducer)
- DCBLD2 (discoidin, CUB and LCCL domain containing 2)
- PIK3CA (phosphatidylinositol-4,5-bisphosphate 3-kinase catalytic subunit alpha)
- ELK3 (ETS transcription factor ELK3)

Down-regulated or lower (52):
ADD3, AKR1B10, AKR1C3, APOBEC3B, ASPM, ASPN, BAD, BIRC5, CAPN1, CCNB2, CDK1, CDKN3, CENPF, CP, CPS1, CYBA, DNTT, ERAP2, FOXM1, GSTA1, H2AX, HSD17B2, ID1, IFI6, IMPA2,
KIF20A, LAPTM4B, LRRC15, MAL, MKI67, MKNK2, NANS, NEK2, NUSAP1, PCNA, PLK1, PPIC, PSMD4, PSRC1, PTTG1, SCGB2A1, SNRPB, SNX7, SPINK1, SULF1, THBS2, TK1, TMSB15A, TOP2A, UBE2S,
VGLL4, YKT6
